Pdpn NULL MUTATION mouse GSE1363 sample 902
Mus musculus, Enrichr library Gene Perturbations from GEO

Study: GSE1363
Set type: genes differentially expressed after knockdown, knockout, mutation or overexpression of the named gene
Resource: http://www.ncbi.nlm.nih.gov/geo/

Up-regulated or higher (331):
Txndc5, Ager, Krtcap2, Cavin1, Tpm1, Pabpc1, Myl12b, Mcrip1, Nupr1, Atp6v0e2, Atp5c1-ps, Cebpa, Csrp1, Aqp1, Rpl10, Inpp1, Rpp25l, Pcbp2, Mob2, Ptp4a2, Igf2bp2, Txn2, Epn2, Eif3g, Bcat2,
Siah1a, Dynll1, Uba1, Rps5, Ift88, Rnaset2a, Rps16-ps2, Bex4, Itm2c, Bri3, Ptprf, Rps19, Fth1, Rplp1, Rps18-ps6, Rpl28, Ilrun, Ube2r2, Mgp, Pip4k2c, Sprr1b, Igsf8, Alas2, Mgat1, Ctsh, Mrps17,
Hpcal1, Cd99, Igfbp2, Cttn, Aup1, Dapk2, Fabp5, Lpcat1, Dhrsx, Rgcc, Eif3d, Btf3, Itm2b, Atp6v0d1, Atp6v1g1, Lyz2, Pltp, Ppic, C1qa, Tagln, Nudcd3, Rack1, Inmt, Ctsa, Anapc5,
Rpl7a, Eef2, Dlk1, H2-D1, Txn1, H1f2, Tab2, Clic3, Atp6v0b, Eif3k, Slc12a2, Tmem176a, Isca1, Defa20, Cstb, Cnn2, Rrbp1, Tent5c, Tagln2, Irx3, Rab8a, Rere, Myh14, S1pr3, Dock9,
Sqstm1, Cldn5, Ppm1g, Meg3, Mt2, Col4a1, Gas6, Jup, Tuba8, Ctdsp2, Rpsa-ps10, Rxrb, Tdg, Igfbp6, Sprr2a1, Fkbp9, Tpt1, Muc1, Pla2g1b, Alas1, Naca, Rpl21, Ndufa7, Myl12a, Dcaf12,
Cyp2f2, Icam2, Gpam, Ly6c1, Aamp, Mapk14, Psap, Mtch1, Cct7, Fkbp2, Gm11353, Shkbp1, Acaa2, Ly6a, Arpc4, Eln, Cyba, Prkcsh, Rpl8, Clic1, Adh1, Dhodh, Gnai2, Krtdap, Egln2, Hbb-b2,
Cyb5r3, Ptma, Tmem50b, Gsn, Pvalb, Exosc4, Arhgdia, Lamp1, Echs1, Sparc, Ly6e, Arpc2, Slc34a2, Iqgap1, Cebpd, Naga, Bcar1, Adrm1, Srp14, Hint1, Prdx6b, Supt5, Scgb1a1, Plekhb2, Ech1,
Mfge8, Srebf1, Pcdhga10, Banf1, Col4a2, Ftl1-ps2, Sct, Asprv1, Gja4, Mt3, Tsc22d1, Myl7, Gstp1, Rpl23a, Ifitm10, Gm10845, Gpx3, Rpl37a, Plcb1, Ece1, Rnf145, Slc7a5, Atox1, Dync1h1, Tuba1c,
Gm9292, Tkt, Ppib, Prdx6, Ubc, Hspa8, Klf6, Srsf6, Arf1, Id2, Septin9, Dstn, Ugt1a10, Gaa, Rpl36, Bscl2, Gcdh, Tff1, Efna3, H2-T13, Pglyrp1, Sparcl1, Sec61a1, Gata4, Cdk2ap2,
Clptm1l, Cant1, Tuba1b, Socs2, Ergic3, Col6a1, Pnrc1, Prkcd, Tnfaip2, Pttg1ip, Cat, Rplp0, Gng5, Scd2, Capn1, Sftpc, Mfap2, Sftpb, Tcf21, Sprr2g, Tle5, Capzb, Ptms, Lamb2, Hp,
Rps6, Sesn1, Timm17b, Cux1, Snrpd2, Sod1, Ugdh, Anxa3, Rpl27a-ps4, Hgs, Flot1, Mrps12, Cog6, Krt13, Rnasek, Fkbp8, Apoe, Cdh5, Actg1, Ramp2, Pon1, Apoc1, Plp2, Sprr3, Ndufs2,
H6pd, Zc3h3, Capns1, Ctsd, Hba-ps3, Selenbp1, Nav2, Dync1i1, Sprr1a, Dusp2, Hba-a1, Lrp1, Rpl3, Jund, Elob, Snx3, Dvl1, Map1lc3b, 9530068E07Rik, Nucb1, Tmem176b, Serpinh1, Psmb3, Sfr1, H3f3a,
Mkrn1, Arfgap2, Maged1, Actr3, Oaz2, Sppl3, Dscaml1, Sox13, AU021092, Degs1, Sprr2e, Aldh2, Krtap5-1, Rpl10a, Vars1, Plin2, Stom, Cnpy2, Tmem165, Oaz1-ps, Actg2, Cd9, Calm1, Rnf10, Atp1b3,
Lima1, Rpl37, Wfdc2, Sprr2b

Down-regulated or lower (269):
1810009A15Rik, 2410002F23Rik, Aars1, Aco2, Acta2, Actb, Actc1, Ahcyl1, Ahnak, Akirin2, Ank3, Ankrd1, Ankrd10, Ankzf1, Anxa2, Anxa5, Aopep, Ap3b1, Atf4, Atp2a2, Atp5f1c, Atp5if1, Atp5mj, Atp5mk, Atp5pf,
Atp5po, B4galt1, Calm2, Calu, Capza1, Ccl21a, Ccna2, Ccnb2, Ccnt1, Cct4, Cd93, Cdc16, Cdc20, Cdc42, Cdk1, Cdkn1c, Cfl1, Chchd10, Chchd3, Chd4, Ckb, Clec11a, Clic4, Clk1, Cnbp,
Col5a2, Col6a3, Cox6a1, Cox6a2, Cox7a2, Cox7c, Cript, Cryl1, Cs, Csde1, Csrp3, Ctrb1, Cyb5a, Cyc1, Dbi, Ddah2, Ddb1, Dhrs1, Dnaaf10, Dpy30, Eef1a1, Elovl5, Emp1, Emp2, Eng,
Eno3, Ephb6, Esd, Ewsr1, Fabp3, Fh1, Fhl1, Fn1, Foxo4, G0s2, Gabarap, Gadd45g, Gimap4, Gm10221, Gm11847, Gm15772, Gm6570, Gm9222, Gnai3, Gnas, Gpr12, Grcc10, Gsk3a, Gstm3, H19,
H2-T18, H2ac6, H2az2, H3f3b, Hbb-b1, Hcn2, Hdgf, Hif1a, Hk1, Hmgn1, Hopx, Hoxa4, Hpcal4, Hsd11b1, Hsp90aa1, Hsp90b1, Hspa5, Hspd1, Hspg2, Idh2, Ier3, Ifitm3, Igf2, Isoc1, Kcnj11,
Kdelr1, Kdm3a, Lamc2, Laptm4a, Ldha, Llgl2, LOC100044627, Marchf5, Marcks, Mat2a, Mb, Mdh2, Med22, Mest, Micos10, Midn, Msn, Myadm, Mybpc3, Myh6, Myh7, Myl2, Myl3, Mylk, Naxe,
Ndrg1, Ndufa5, Ndufab1, Ndufb5, Ndufb8, Ndufs3, Ndufv3, Nnat, Nop53, Npm1, Nppb, Nr1h2, Nrep, Oat, Ogn, Or13e8, Pcdha12, Pdha1, Pdpn, Pgk1, Pkm, Plk2, Pold2, Polr2g, Postn,
Pou2f2, Ppia, Ppp2r2b, Ppp3r1, Prdx1, Prnp, Psma2, Psma3, Psma4, Psma6, Psmc6, Psmd5, Rac1, Ralb, Ran, Reck, Rin2, Rnf141, Rpl13, Rpl22l1, Rpl41, Rpl5, Rpl7, Rps11, Rps15a,
Rps2, Rps23, Rps24, Rps27a, Rps27rt, Rps28, Rps3, Rps3a1, Rps4x, Rps6kb2, Rps7, Rsph1, Rsrp1, S100a10, S100a11, S100a6, Sdhb, Sdhd, Sec61b, Selenoh, Senp3, Septin7, Serpinb9, Slc25a4, Smc4,
Smdt1, Snrpb, Snrpe, Snrpg, Add1, Srsf2, Ssr3, Stmn1, Stx12, Sumo1, Svil, Swi5, Timp3, Tmem119, Tmem223, Tmod3, Tmsb10, Tmsb4x, Tnnc1, Tnni1, Tnni3, Tnnt2, Top1, Tpi1, Tradd,
Trappc2l, Trim28, Tsen34, Tuba1a, Tubb5, Ubb, Ube2v1, Ubl5, Uqcrb, Uqcrc2, Uqcrh, Uqcrq, Usp25, Vamp8, Vcan, Vps35, Ywhab, Ywhaz, Zbed3
